Set: Bimiralisib_A-427
Species: Homo sapiens
Database: Harmonizome dataset Tahoe Therapeutics Tahoe 100M Perturbation Atlas
Description: Bimiralisib perturbation in A-427 cell line (Tahoe Therapeutics)
Set type: drug perturbation
Association: gene-drug perturbation associations by differential expression of gene following drug perturbation
Measurement: gene expression by RNA-seq

Increased expression (100):
- PDE4D (phosphodiesterase 4D)
- RPS12 (ribosomal protein S12)
- CNRIP1 (cannabinoid receptor interacting protein 1)
- JMJD1C (jumonji domain containing 1C)
- NFAT5 (nuclear factor of activated T cells 5)
- SEMA3A (semaphorin 3A)
- RPS8 (ribosomal protein S8)
- FTL (ferritin light chain)
- RPS6 (ribosomal protein S6)
- VMP1 (vacuole membrane protein 1)
- RPS2 (ribosomal protein S2)
- ZSWIM6 (zinc finger SWIM-type containing 6)
- RPS19 (ribosomal protein S19)
- TPT1 (tumor protein, translationally-controlled 1)
- MMP12 (matrix metallopeptidase 12)
- RPL37A (ribosomal protein L37a)
- RPLP2 (ribosomal protein lateral stalk subunit P2)
- NAP1L1 (nucleosome assembly protein 1 like 1)
- ERC1 (ELKS/RAB6-interacting/CAST family member 1)
- RPS23 (ribosomal protein S23)
- EIF1 (eukaryotic translation initiation factor 1)
- RPS3 (ribosomal protein S3)
- RPS29 (ribosomal protein S29)
- RPL12 (ribosomal protein L12)
- YBX3 (Y-box binding protein 3)
- RPL36 (ribosomal protein L36)
- RACK1 (receptor for activated C kinase 1)
- NACA (nascent polypeptide associated complex subunit alpha)
- RPL9 (ribosomal protein L9)
- VIM (vimentin)
- HMGA2 (high mobility group AT-hook 2)
- RPL23 (ribosomal protein L23)
- RPL26 (ribosomal protein L26)
- HSPB1 (heat shock protein family B (small) member 1)
- RPL31 (ribosomal protein L31)
- RPL37 (ribosomal protein L37)
- NEBL (nebulette)
- ZBTB20 (zinc finger and BTB domain containing 20)
- RPS7 (ribosomal protein S7)
- RPS27 (ribosomal protein S27)
- YAP1 (Yes1 associated transcriptional regulator)
- PRKCI (protein kinase C iota)
- NEGR1 (neuronal growth regulator 1)
- PHACTR4 (phosphatase and actin regulator 4)
- RPL19 (ribosomal protein L19)
- RPL5 (ribosomal protein L5)
- ANKRD12 (ankyrin repeat domain 12)
- RPL11 (ribosomal protein L11)
- GOLGB1 (golgin B1)
- RPL34 (ribosomal protein L34)
- BMPR2 (bone morphogenetic protein receptor type 2)
- BNIP3 (BCL2 interacting protein 3)
- RPS14 (ribosomal protein S14)
- HDAC9 (histone deacetylase 9)
- AKAP9 (A-kinase anchoring protein 9)
- DSCAM (DS cell adhesion molecule)
- BPTF (bromodomain PHD finger transcription factor)
- MPG (N-methylpurine DNA glycosylase)
- MBD5 (methyl-CpG binding domain protein 5)
- SLC7A11 (solute carrier family 7 member 11)
- RPL17-C18orf32 (RPL17-C18orf32 readthrough)
- ANKS1B (ankyrin repeat and sterile alpha motif domain containing 1B)
- ELF2 (E74 like ETS transcription factor 2)
- CDC42BPA (CDC42 binding protein kinase alpha)
- CCDC88A (coiled-coil and HOOK domain protein 88A)
- SEMA3C (semaphorin 3C)
- RPL36A (ribosomal protein L36a)
- UBE2B (ubiquitin conjugating enzyme E2 B)
- NFIB (nuclear factor I B)
- RPL10A (ribosomal protein L10a)
- SOS1 (SOS Ras/Rac guanine nucleotide exchange factor 1)
- ANKRD17 (ankyrin repeat domain 17)
- ALCAM (activated leukocyte cell adhesion molecule)
- FBXO11 (F-box protein 11)
- NIPBL (NIPBL cohesin loading factor)
- RPL7A (ribosomal protein L7a)
- RPL7 (ribosomal protein L7)
- NFE2L2 (NFE2 like bZIP transcription factor 2)
- KLF6 (KLF transcription factor 6)
- TPI1 (triosephosphate isomerase 1)
- RB1CC1 (RB1 inducible coiled-coil 1)
- SIK3 (SIK family kinase 3)
- NCOA1 (nuclear receptor coactivator 1)
- PHF21A (PHD finger protein 21A)
- RPL32 (ribosomal protein L32)
- ANKRD11 (ankyrin repeat domain 11)
- GATAD2B (GATA zinc finger domain containing 2B)
- RPLP0 (ribosomal protein lateral stalk subunit P0)
- RPS25 (ribosomal protein S25)
- EXOC6B (exocyst complex component 6B)
- KMT2E (lysine methyltransferase 2E (inactive))
- MARCHF4 (membrane associated ring-CH-type finger 4)
- CTNNA1 (catenin alpha 1)
- HADHA (hydroxyacyl-CoA dehydrogenase trifunctional multienzyme complex subunit alpha)
- PRRC2C (proline rich coiled-coil 2C)
- LPP (LIM domain containing preferred translocation partner in lipoma)
- EXT1 (exostosin glycosyltransferase 1)
- MAML3 (mastermind like transcriptional coactivator 3)
- FAM177A1 (family with sequence similarity 177 member A1)
- RPS13 (ribosomal protein S13)

Decreased expression (100):
SERPINB2, EGR1, AREG, HSP90AA1, HNRNPA2B1, BIRC3, HSP90AB1, EIF4G1, ACTG1, ASPH, HSPD1, POTEF, HMGA1, TUBA1B, NHSL1, PHLDA1, TMEM123, ERRFI1, MGAT4C, LRPPRC, PABPC1, UBC, KRR1, P4HB, PRKDC,
ROBO2, DKK1, NLGN1, SLC2A3, ALDH1A1, HSPA9, LRRTM4, CCT4, RRM2, LOC112694756, CCN2, SCD, PTMA, ZNF804A, EEF2, XRCC5, RAB7A, PFN1, HLA-A, EIF4A2, LDHA, HSPA4, DYNC1H1, CCT6A, PTGES3,
ECT2, SLC38A2, PCDH7, ATP5F1B, PSMD2, MKI67, UAP1, SPDYA, CANX, SMC4, TGM2, LDHB, RASAL2, ITGB1, TPM3, TUBA1C, PA2G4, SLC38A1, YBX1, ADGRG6, KPNB1, LMAN1, DNAJC5, SRGAP1, TPM4,
TUBB, CENPF, HSP90B1, H1-0, SERBP1, LMO7, GART, HDLBP, SF3B2, CLDN1, PLK2, ZNF207, CLTC, FKBP4, NAV3, ANXA1, NOLC1, ATP2A2, P3H2, NECTIN3, TOP2A, NCAPD2, KCNQ5, POLR2A, EIF4A1
